Organism: Homo sapiens
Source: Enrichr library LINCS L1000 Chem Pert Consensus Sigs
Set type: genes differentially expressed after treatment with a drug or compound
Resource: https://maayanlab.cloud/sigcom-lincs/#/Download

Up-regulated or higher (246):
ACOT7, ACOT9, ACTN1, ACVR1, ADAM8, ADAM9, ADCY7, ADGRE5, AK4, ALDH2, ALOX5AP, AMIGO2, ANXA1, ANXA3, ANXA4, AOC1, AQP1, AREG, ARG2, ARHGAP29, ARHGEF3, ARL6IP5, ARMCX2, ARPC3, ASNS,
ATP6V0E2, AUTS2, AXL, BACE2, BAD, CA9, CALD1, CAMK2N1, CASP8, CAV1, CCL19, CCL2, CCR7, CD1C, CD2, CD3D, CD44, CD48, CD52, CD96, CD99, CDC42EP3, CETN2, CHAC1, CHI3L1,
CKB, COL4A5, COL6A1, COXFA4L2, CRIM1, CRYAB, CST3, CTSH, CTSV, CXCL10, CXCL13, CXCL14, DEGS1, DKK1, DNAJC10, EFEMP2, EGLN3, EMP3, ENC1, ENO2, F2RL1, FAM171A1, FASTKD5, FBLN5, FGFR2,
FHL2, FHOD3, FLNA, FOSL1, FRMD4B, FRZB, FSTL1, FXYD2, FXYD5, GALNT11, GALNT6, GGH, GIMAP4, GJA1, GLIPR1, GLRX, GLS, GNAS, GPRC5B, GSDME, GSTM3, GSTT1, GUCY1A1, GUK1, GULP1,
HDAC9, HEXB, HOPX, ID1, IL32, IL7R, IRF8, ITGA4, ITGA6, ITGAM, ITGAV, ITGB2, ITK, JAG1, KDM3A, KDM5D, KLF10, KLHL21, KLK2, KLRB1, KRT81, LAGE3, LBH, LCP1, LGALS1,
LGALS2, LGALS3BP, LOX, LPAR6, LRP2, LRRC17, LRRN3, LTB, LTF, LY75, LYZ, MAF, MECOM, MMP7, MRPL33, MXRA5, MXRA7, NBEAL2, NETO2, NFATC3, NFE2L3, NME4, NMT2, NPY, NR3C1,
NRIP3, NRP1, NSMAF, OSBPL10, OSER1, PACSIN2, PAM, PDGFC, PDIA3, PDLIM2, PFKP, PHACTR2, PHGDH, PIEZO1, PIK3CD, PITRM1, PLAU, PLCXD1, PLEKHO1, PLOD2, PMEPA1, PNMA1, PPIC, PPP1R3C, PRKCA,
PRKCH, PRNP, PTGER3, PTN, RAB1A, RAB23, RASSF2, RDH11, RGCC, RGS10, RHOBTB1, RIN2, RIPK2, RNASET2, RNF167, RPL10, RRAS2, RTN1, S100A10, SAMD4A, SCML1, SDC2, SELENOP, SELL, SEMA3C,
SERTAD2, SESN1, SFRP1, SGCB, SH3BGRL3, SHB, SIRPA, SLC16A1, SLC16A4, SLC2A1, SLC2A4RG, SLC6A8, SLC7A5, SLFN12, SMS, SMURF2, SNX7, SOX9, SPAG1, SPAG4, SPARC, STAP2, STEAP1, STK17A, TAGLN2,
TARP, TGFB1, TGFB2, TM4SF1, TMEM158, TMEM230, TNC, TNFAIP8, TTC13, TTC3, UBA2, UBE2C, UCHL1, UFM1, UROD, USP7, UXS1, WWTR1, ZBTB18, ZC3HAV1, ZFP36L2

Down-regulated or lower (245):
PXDN, STAR, FMO3, TCL1A, ETV1, PDGFRL, SOX13, ATP2A3, POSTN, ITIH3, POU2AF1, CYP11A1, UGT2B28, DUSP4, HSD11B1, TM4SF4, AKR1C2, ADAMTS1, YBX3, ARHGEF7, SLC34A2, MUC4, RARRES1, MRPS31, KRT15,
KRT6A, FOXO4, HMGB3, ASCL1, ETNK1, NQO1, PHLPP1, RTN2, PANK3, EPN2, MAGEA6, BCCIP, PDSS2, PEX5, SLC26A2, MTUS1, ABHD11, EDN3, FABP5, TSPAN13, MYB, OLFML2B, KLF5, TDO2, CLDN7,
CYBA, CITED1, SQSTM1, SLC16A6, UCP2, DNAJB2, CP, RXYLT1, ELF3, KRT19, EFCAB11, DHRS7B, SCGB2A2, C4BPA, ASS1, CYP1B1, MT2A, CRK, CEACAM6, GSTA1, INSR, CEACAM5, RET, CUTC, GLUL,
ATF5, PNOC, RHOB, CXCL2, FAT2, ARHGAP32, KRT23, SFN, RBFOX1, CD163, MMP15, CDC25B, GPATCH8, THG1L, TMCO6, ALDH3A1, CAPN1, SLC6A1, CACNA1A, WDTC1, SRD5A1, MBD2, HP, KLF2, HNRNPL,
MB, ITGB3, MEF2C, IFIT1, PEX6, POR, PUF60, ITIH1, DSP, SATB2, ST6GALNAC2, SLCO1B1, TFF3, COL16A1, MUC2, PPP1R10, EGR1, RRAGD, WDR7, ADCY9, CIRBP, MUC5B, COPS7A, ETV5, CRP,
MAGEA3, ARHGAP5, SERPINB3, DHRS2, PLG, MYC, RAB26, ADH1A, UGT2B4, RADX, SCGB2A1, KYNU, LAMA4, CFHR2, LRRC32, HS2ST1, PMP2, JUP, SLC24A3, KDM5A, TPP2, SIX2, LEPR, BPIFA1, IGFBP1,
SLC27A2, AMDHD2, FGL1, SLPI, NR4A1, ABCA8, CYP2E1, SLC2A10, NR4A2, TPPP3, DUSP5, MRPS30, OXA1L, HSD17B2, APCS, NOP53, INSIG1, LBP, CDH19, SUZ12, CLDN3, SERPINC1, PDLIM3, DEPTOR, TYMP,
KRT13, DEFA5, CHL1, MARCKS, PLA2G2A, KRT7, NID2, CFHR4, E2F2, EPHX1, IRS2, FOSB, SCGB1D2, ATF3, RAD9A, SCNN1A, TFPI, KLHL24, MT1X, KIF20A, HSPA6, DUSP6, HPR, HMGCS1, ST8SIA4,
ERGIC2, SERPINB4, WASF2, APOD, TSPAN12, C9, YWHAE, COBL, CDCA4, PLS1, PIP, CLCA1, HERC5, SPRY1, FADS1, SPINK4, KRAS, CLCA4, ALDH1A3, TUBB6, TXNL1, JUNB, GOLPH3, ISG20, GAS1,
MUC16, DUSP1, MZB1, S100A8, ERBB3, TJP3, CA12, SLC39A8, CPS1, CCNF, VTN, CASP7, CFH, TRIM29, DLK1, HES1, S100P, IRF2, S100A14, HMOX1

Gene set: Rebastinib
